Organism: Homo sapiens
Source: Enrichr library LINCS L1000 Chem Pert Consensus Sigs
Set type: genes differentially expressed after treatment with a drug or compound
Resource: https://maayanlab.cloud/sigcom-lincs/#/Download

Up-regulated or higher (243):
PLN, GNAI1, RGS4, MELK, CHGB, KLF5, SERPINF1, TNFAIP6, ISG15, MT1E, ADIRF, ZNF423, RPS4Y1, GYPC, SLC6A14, CAP2, NRN1, SORBS1, MCAM, SNRNP25, RPA3, GAP43, ATIC, ITGB1BP1, TFR2,
RELN, CTNNA2, AK4, SAMD4A, AHSG, PLVAP, MPO, ALCAM, GRB7, OAS2, SELENOP, BMP4, PLPBP, ATP6V1C1, SLC39A14, GMDS, SDC2, GLUL, SLC25A5, TMEM106B, ARNT2, PTGER3, NT5E, SPINK1, DAZAP2,
ITM2C, CYP4B1, ID3, IFI6, RDX, NFATC3, SLC19A2, KDM5D, PGAP3, CDC20, WASHC4, PCK1, CA2, YWHAH, STX7, IFI27, LY6D, NPY1R, HBB, MUC5AC, CTSE, PHLPP1, EAPP, ARL6IP1, SPRY1,
REEP5, EEF1A2, ALDH5A1, MARCKS, MX1, DDX3Y, IFIT1, RARRES2, DEPP1, IFIT2, FABP4, RFC5, IFIT3, PIP5K1B, ITGA6, YWHAB, FABP1, SCGB2A2, RCAN1, RSAD2, CCK, AKR1C2, KLF6, DEFB1, ZNF395,
COL15A1, S100P, GABRP, PFKL, ALDOC, OAS1, ELF1, IFI44L, DPT, SERPINA5, AGPAT5, BEX1, COCH, FBXW7, AKR1C1, ALDH6A1, ACSL5, ACAT1, WIF1, TMPRSS4, XRCC4, SPTBN1, STATH, NME4, SRC,
DCK, EXPH5, FGFR3, ITIH2, ESRP1, FILIP1L, MAP1LC3B, S100A7, COQ8A, PEBP1, ARG1, TBL1XR1, VSNL1, OXA1L, BAMBI, ZBTB16, F5, DCXR, SMYD2, OASL, CNN3, PPOX, C2CD2, GPRC5B, BTG1,
DMAC2L, RNASET2, OLFM1, PSCA, MYO1B, OAS3, TMT1A, STEAP1, MNAT1, ACKR3, FZD6, LMO4, INA, IDE, BANK1, MEF2C, RBP4, PID1, STMN2, IARS2, P2RY14, ADH5, DBNDD1, RIPK2, LYPLA1,
TMBIM1, THY1, ATP6V1H, PEG3, ZNF706, ADH1C, MAN1A1, MAL, TXNIP, CD44, ZNF165, AKR1C3, HSPA8, HLF, RAD54B, FMR1, PLP1, STOML2, ANXA1, DAXX, METRN, RAPGEF2, NR1D2, ETS2, CCN2,
G0S2, DKK1, EREG, DHRS3, PCOLCE2, DYRK3, AP3S1, AQP1, IDI1, CADM1, GPM6B, ADH1B, KCNK12, DIO1, PROM1, TSPAN7, LAGE3, GGH, MECOM, B4GALT6, ENPP4, HDAC9, CHN1, MPZL2, CIAO3,
TPGS2, KRT23, AREG, ATP1A2, SCRG1, ATP5PD, EIF1AY, SLC38A2, GLUD2, ESD, UGP2, TF, CYB5A, SAP30, SORL1, STUB1, CD59, DNAJC6

Down-regulated or lower (245):
SLC16A4, MBP, GPR161, CPB1, MEIS2, TGM2, IL7R, EHD2, FNDC3B, OLFML2A, ASAP3, PDGFC, DBN1, MYLK, ARHGDIB, GPR107, RAB8A, SUCO, MAGEA3, CX3CR1, CLDN4, MTMR11, SEMA4D, PERP, CCR7,
NKX3-1, NXN, LEF1, ZNF83, HOPX, RGS2, REEP1, NPAS2, WWTR1, ZEB1, RBPMS, PRPF4, C1QB, PHACTR2, HTRA1, ITGB2, PDE4A, ZNF331, OSBPL10, MAGEA12, PALLD, SRRT, CCL5, PCP4, ECE1,
LTBR, UBE3B, TSPAN12, ESR1, DGKZ, IGFBP2, TARP, RUNX3, EMP3, FCER1G, TRIM16, USP3, PXDN, DCHS1, CD3D, NINL, CD8A, TBC1D8, KCNS3, PLCB1, WNT4, PNKP, MYO6, PAGE1, KDELR3,
SLC7A1, BEX3, FKBP11, DLX2, NEFH, HIP1, BAD, TSEN34, LYPD1, GZMB, FGR, SOX11, JUND, IL2RB, CD247, SERPINE2, FST, YME1L1, PIK3CD, NUCB1, GNLY, RASSF2, TKTL1, TBL1X, HERC1,
KIF5B, TCIRG1, ACP2, LAMB1, MCUB, E2F2, CHPF2, OGFOD3, AR, CACNA2D2, TMEM176B, SFTPA2, RGS10, MPPED2, ZNF587, PNPLA6, GATAD2A, FAM120A, NR4A2, SPP1, RGS1, PHLDA2, TNIK, LPAR2, CITED1,
SSX1, NOTCH2, DVL1, UCP2, IL2RG, MAMLD1, RRBP1, TIGAR, P3H2, CDKN1C, PDE4D, LGALS2, JAM3, CD3E, ZNF160, CXCL13, RAD23B, MICALL1, MBOAT7, HMOX1, MAGEA4, CHI3L1, CRISPLD2, SLC5A6, ZZEF1,
EIF1AX, DYNLT1, CDK11A, FBP1, GNG11, GSTA4, DOCK9, ITGAE, TYROBP, NADK, MAP7, GALNT6, AKR7A2, S100A8, SLIT2, IGSF3, COL6A3, MID1, MAPKBP1, IGFBP4, NOTCH2NLA, UBR4, SLC3A1, COL4A5, DACH1,
FN1, CD2, AMIGO2, SIDT2, TMEM158, ITK, PITPNC1, MYOF, SRGN, MICAL1, BASP1, TYW2, COTL1, VASH1, EMX2, CTPS1, EFEMP1, ARHGEF3, FBN2, PLAAT4, RANBP2, MAOB, GZMA, IL33R, SHTN1,
RBM34, OBSL1, TM4SF1, TIMP1, SMC1A, IL32, PLAUR, CTNS, DEGS1, ABCC10, NETO2, TFPI2, LUM, LPCAT1, LAG3, CHST2, EXT1, TFF1, BCAM, COL9A2, GGTLC1, MAGEA6, BRD4, ABCC1, TTC28,
TYMP, SLC7A7, NDP, FHOD3, KCTD5, MINK1, SNCA, PGGHG, TAX1BP3, INPPL1, FNBP1L, TBL2, TFAP2C, DOCK10, WLS, NRP1, TNC, SEL1L3, PXN, PRAME

Set: ARRY-334543
